LJP005 A375 24H-neratinib-0.12
Homo sapiens, Enrichr library LINCS L1000 Chem Pert

Set type: genes differentially expressed after treatment with a drug or compound
Resource: https://clue.io/

Up-regulated or higher (68):
ADM, ANO1, APBB2, ARHGEF2, ASNS, ASS1, ATF3, ATF4, CARS1, CBS, CEACAM6, CEBPG, CHAC1, CLC, COBL, CTH, DACT1, DDIT3, DDR2, DLK1, EIF1B, EPRS1, FCHO1, FGFR4, GARS1,
GRB10, HERPUD1, HMOX1, IARS2, IFRD1, IGHM, INHBE, KLF6, LIMCH1, MFAP5, MID1IP1, MMP1, MTHFD2, NID2, NUPR1, PCK2, PDZD2, PEG3, PHGDH, PSAT1, PSD3, PYCR1, RAB11FIP2, S100P, SARS1,
SCG5, SCGB2A1, SLC1A4, SLC7A11, SPRY4, STC2, SULF1, TMEM47, TRIB3, UCHL1, UFM1, WARS1, WWC3, XAF1, XBP1, YARS1, ZFP36L1, ZNF423

Down-regulated or lower (55):
- A2M (alpha-2-macroglobulin)
- ALDOC (aldolase, fructose-bisphosphate C)
- APOD (apolipoprotein D)
- AQP3 (aquaporin 3 (Gill blood group))
- CCN2 (cellular communication network factor 2)
- CD24 (CD24 molecule)
- CD36 (CD36 molecule (CD36 blood group))
- CD9 (CD9 molecule)
- CHGB (chromogranin B)
- CRYAB (crystallin alpha B)
- CRYBG1 (crystallin beta-gamma domain containing 1)
- CSGALNACT1 (chondroitin sulfate N-acetylgalactosaminyltransferase 1)
- DENND2D (DENN domain containing 2D)
- ELAPOR1 (endosome-lysosome associated apoptosis and autophagy regulator 1)
- ENO2 (enolase 2)
- FABP4 (fatty acid binding protein 4)
- GLUL (glutamate-ammonia ligase)
- GPER1 (G protein-coupled estrogen receptor 1)
- GSN (gelsolin)
- IGF1 (insulin like growth factor 1)
- IL27RA (interleukin 27 receptor subunit alpha)
- KRT13 (keratin 13)
- KRT14 (keratin 14)
- KRT17 (keratin 17)
- KRT5 (keratin 5)
- KRT6A (keratin 6A)
- KRT6B (keratin 6B)
- KRT7 (keratin 7)
- L1CAM (L1 cell adhesion molecule)
- LRRN3 (leucine rich repeat neuronal 3)
- NEDD9 (neural precursor cell expressed, developmentally down-regulated 9)
- NETO2 (neuropilin and tolloid like 2)
- NTRK2 (neurotrophic receptor tyrosine kinase 2)
- PAN2 (poly(A) specific ribonuclease subunit PAN2)
- PDZK1 (PDZ domain containing 1)
- PPL (periplakin)
- RBPMS (RNA binding protein, mRNA processing factor)
- RELN (reelin)
- RGS13 (regulator of G protein signaling 13)
- RGS2 (regulator of G protein signaling 2)
- RRAS2 (RAS related 2)
- S100A2 (S100 calcium binding protein A2)
- SEMA3C (semaphorin 3C)
- SLC5A3 (solute carrier family 5 member 3)
- SLC6A8 (solute carrier family 6 member 8)
- SPARC (secreted protein acidic and cysteine rich)
- SPRR1B (small proline rich protein 1B)
- STOM (stomatin)
- TBX3 (T-box transcription factor 3)
- TGFBI (transforming growth factor beta induced)
- TGFBR2 (transforming growth factor beta receptor 2)
- TM4SF1 (transmembrane 4 L six family member 1)
- TNC (tenascin C)
- VCAN (versican)
- XPO7 (exportin 7)
